Organism: Homo sapiens
Source: Enrichr library LINCS L1000 Chem Pert
Set type: genes differentially expressed after treatment with a drug or compound
Resource: https://clue.io/

Up-regulated or higher (10):
- ADH5 (alcohol dehydrogenase 5 (class III), chi polypeptide)
- AMDHD2 (amidohydrolase domain containing 2)
- ANXA2P1 (annexin A2 pseudogene 1)
- ASRGL1 (asparaginase and isoaspartyl peptidase 1)
- CEP97 (centrosomal protein 97)
- CLN3 (CLN3 lysosomal/endosomal transmembrane protein, battenin)
- GYS1 (glycogen synthase 1)
- IGF1R (insulin like growth factor 1 receptor)
- NOX4 (NADPH oxidase 4)
- PTK2B (protein tyrosine kinase 2 beta)

Down-regulated or lower (3):
- C2 (complement C2)
- CCL5 (C-C motif chemokine ligand 5)
- DPT (dermatopontin)

Set: CPC006 A375 6H-necrostatin-1-160.0
